BRD-K69510236
Homo sapiens, Harmonizome dataset LINCS L1000 CMAP Chemical Perturbation Consensus Signatures

Set type: small molecule perturbation
Association: gene-small molecule associations by differential expression of gene following small molecule perturbation
Measurement: gene expression by L1000 assay

Increased expression (10):
- CA5B (carbonic anhydrase 5B)
- ACD (ACD shelterin complex subunit and telomerase recruitment factor)
- ZNF556 (zinc finger protein 556)
- COPB2 (coat protein complex I subunit beta 2)
- VPS35 (VPS35 retromer complex component)
- SLC12A5 (solute carrier family 12 member 5)
- CLIC5 (CLIC family member 5)
- FGFR4 (fibroblast growth factor receptor 4)
- CLEC2D (C-type lectin domain family 2 member D)
- CREBL2 (cAMP responsive element binding protein like 2)

Decreased expression (13):
- HSD17B10 (hydroxysteroid 17-beta dehydrogenase 10)
- ALDOA (aldolase, fructose-bisphosphate A)
- EPHA3 (EPH receptor A3)
- IL13RA1 (interleukin 13 receptor subunit alpha 1)
- RPA4 (replication protein A4)
- RAB40A (RAB40A, member RAS oncogene family)
- KDM4C (lysine demethylase 4C)
- APBB2 (amyloid beta precursor protein binding family B member 2)
- RGSL1 (regulator of G protein signaling like 1)
- CNTN6 (contactin 6)
- SHB (SH2 domain containing adaptor protein B)
- MAP1A (microtubule associated protein 1A)
- PAFAH2 (platelet activating factor acetylhydrolase 2)
